Screen: Cell-essential genes in HT-29
Species: Homo sapiens
Database: BioGRID ORCS
Description: Genes with a Scaled Bayesian Factor (BF) greater than 0 were identified as fitness genes (hits) for this cell line in this CRISPR screen. The modified BAGEL analysis computed gene-level BFs by the sgRNAs by averaging them instead of summing them. A 5% FDR threshold was used.
Cells: HT-29 (Colonic Adenocarcinoma Cell Line)
Setup: Timecourse, 14 Days
Phenotype: cell proliferation
Library: Human CRISPR Library v.1.1 (CRISPRn, knockout, Cas9)
Format: Pool, negative selection
Genes scored: 17995
Analysis: BAGEL
Hit criterion: Score.1 (Bayes Factor) > 0.0
Study: Behan FM (2019), PMID 30971826

Hits (1828):
TBC1D3F, PLGLB2, CIAO3, RSL24D1, YRDC, SLC25A3, ANAPC1, NAA38, RPL17, DHFR, NCBP2, NCAPG, CENPK, DMAP1, RPL7L1, CRKL, USP39, RPAP1, HAUS3, KIN, HAUS4, CDC5L, EIF1, PLRG1, SSU72,
SRSF7, PSMB6, LAS1L, RAD51, DTYMK, RACGAP1, CTDP1, DNM2, BCAS2, STX5, RRN3, NRDE2, SNW1, WDR33, SF3A3, RPS18, NUBP1, MCM7, PPAN, MAT2A, SPC25, RPS11, SMC4, ORC6, PCYT1A,
IPO13, EEF2, SBDS, EIF3CL, LSM3, RPS16, UTP4, ALG2, RBMX, PMF1, XRCC6, SF1, RUVBL2, MCM2, CCT8, NARS1, CSE1L, SF3B2, RPL13, GPN2, COPS5, SPCS3, PRMT1, TRAPPC3, HINFP,
RPL27A, TRIM37, ERCC3, EIF4A1, PSMD11, UBA52, INTS11, YJU2, TINF2, DAD1, YARS1, NCBP1, NUP85, CDT1, ERH, NUS1, CHMP7, RACK1, ARL2, PSMD3, MFN2, LSM2, DBR1, PDPK1, UXT,
NUP133, RPL24, SRP19, SART3, BRD4, SRSF2, CRNKL1, NEDD8, GTF2E2, GMPPB, FAU, OGT, MED11, RAB10, CDK9, EIF3G, ACTL6A, DCTN6, EIF4E, TICRR, PLK4, INTS9, RPL35A, PRELID3B, CENPA,
CDC7, RPL8, PRMT5, PKMYT1, PHF5A, PHB2, PHB1, PCNA, NPIPA5, NOP58, SNU13, MYC, MED6, MAD2L1, LRR1, LCE1E, KIF23, KIF18A, KIF11, IMP3, IARS1, HSPA9, HMGCS1, H2BC9, H2BC7,
HAUS1, GTPBP4, GSPT1, GINS4, GINS2, GGPS1, FAM86B1, ESPL1, EIF4A3, EIF3F, EIF1AX, EEF1A1, DYNLRB1, DTL, DHDDS, DARS1, CSNK1A1, CENPM, CDC27, CDC23, BIRC5, BCL2L2-PABPN1, BANF1, AURKB, ATP6V1A,
ATP6V0D1, ATP6V0C, ATP2A2, ACTR10, ABCE1, WEE1, WDR74, VPS25, VCP, UBL5, UBE2I, POLR1F, TOP2A, THOC2, TCP1, SS18L2, SRP54, SPC24, SOD1, SNRPG, SNRPF, SNRPE, SNRPD3, SNRPD1, SNRPA1,
SMU1, SF3B5, SF3B3, SF3B6, SEC13, SARS1, SACM1L, RPSA, RPS8, RPS4X, RPS3, RPS29, RPS28, RPS23, RPS20, RPS19, RPS15A, RPS15, RPS12, RPL7A, RPL7, RPL5, RPL37A, RPL36A, RPL36,
RPL34, RPL32, RPL31, RPL3, RPL26, RPL23, RPL21, RPL19, RPL18A, RPL15, RPL12, RPL11, RPA3, RPA1, RGPD6, RCC1, RANGAP1, RAN, QARS1, PUF60, PSMB3, PSMA6, PSMA3, PRPF38A, PRPF19,
PRELID1, PPP2CA, POLR2K, POLR2B, POLR2A, POLD1, PLK1, MFAP1, NEDD1, MED20, NDE1, TOP3A, PSMB4, DDX56, CCT3, SRSF3, RPS7, EIF3B, IPO11, NUTF2, POLR2C, PSMB5, RPL30, EIF2B2, COPB2,
RINT1, KAT8, RPS21, TRNT1, SF3B4, COPS8, MCM3AP, H2BC3, TSR2, SCAP, LSM7, EIF3A, PPIL2, CAPZB, RRS1, ANAPC10, LTO1, PSMD6, SNRPB2, DDX54, KCMF1, SNRNP27, WDR77, POLR3A, MDN1,
GMPS, TTC27, NAA50, MARS1, PPWD1, POLR2F, H2AC14, CDC37, PCBP1, CCNK, DCTN4, NUP93, HNRNPK, INTS6, CPSF3, NSL1, MAK16, HNRNPL, TANGO6, RHEB, RRM1, RPF2, TUBGCP4, CDK1, SEC61A1,
RBM17, XAB2, GINS1, GET3, TTC1, TAF6, UBTF, SCD, PSMA2, ECD, NSF, PRPF31, AARS1, CKAP5, EPRS1, H3C13, TSG101, ARIH1, LSM5, HSPE1, RTF2, ELOC, PSMC4, PSMA7, CHMP2A,
RPLP1, TRAPPC1, CDC20, POP5, EIF5A, BRF2, CDC16, KLF5, KANSL2, NIP7, NOP16, ZBTB35, SIN3A, RPL10A, PABPN1, USP5, PSMC3, YBX1, TIMM13, CCT6A, DHX37, TAF1C, FNTA, GTF2B, PPIL4,
ASPM, LUC7L3, GOSR2, CCNA2, AP2M1, PHAX, FBXW11, VPS28, SNRPB, RIOK2, SPDL1, DDX39B, UBE2M, PRPF8, RBX1, SNUPN, GNL3, GUK1, EXOSC6, ARFRP1, MCM5, PMPCA, DONSON, HEATR1, SNRNP25,
RPS14, TRAPPC8, COPS6, NUP88, SUMO2, CDC6, POLR2G, PSMC1, PDCD7, UBR4, GPKOW, PRPF38B, RPA2, UPF2, CLP1, MIS12, DHX8, RRP15, SCFD1, COPS2, ALYREF, SUPT16H, FARSB, PPP1R12A, INTS2,
TUBGCP3, ADSL, ATP6V1C1, NKAP, SAP30BP, EFTUD2, GTF2E1, GNL2, CPSF2, RBM14, EIF2B5, CDC45, BUB3, IMP4, INCENP, U2AF1, CFAP298, DKC1, SPOUT1, PSMC5, IGBP1, GTF3C1, EIF3D, CHAF1B, MED4,
BCL2L1, NSA2, PSMB2, SRSF1, POLR2E, CHEK1, PPP4C, GTF2A2, SEH1L, TXNL4B, ATR, ALDOA, ABCB7, TBCD, HJURP, VARS1, DHX15, POLR2H, BYSL, PCBP2, FIP1L1, CCND1, EFL1, SNAP23, TRMT112,
TCF7L2, SOX9, PMF1-BGLAP, PNN, SMC2, CTNNB1, MRTO4, PCID2, NUF2, HAUS5, NAPA, PPIA, RPL23A, RCL1, NOP56, PTDSS1, PSMA1, ATXN10, H3C14, STX18, TSLIG1, UFD1, SRSF11, RNF20, SNAPC1,
DDOST, TTI2, XRN2, COPB1, RPS2, DHPS, LSM4, WDR18, PSMD2, ELL, DDB1, CHCHD4, WDR43, NIFK, KRTAP4-11, MED14, WDR70, PRAMEF6, CENPW, KRR1, SNRNP200, RPS5, UTP11, CHAF1A, CARS1,
RBM25, VPS53, SYMPK, DDX24, U2SURP, WDR75, PTPN23, TTC7A, EIF6, SRBD1, EXOSC2, PES1, RRP9, NAT10, EXOSC3, XRCC5, MED27, SMARCA5, CCNH, TRIAP1, DIMT1, RIC1, TTI1, SAMM50, TOP1,
MED22, TUBGCP6, SDAD1, SFPQ, RHOQ, UTP20, HAUS6, CSTF3, FBXO5, HNRNPM, DDX21, CWC22, SNRNP35, KARS1, DHX9, STX4, YKT6, NOP14, NCAPH, NUDT21, YEATS4, EIF3E, PAFAH1B1, ISCU, SUPT5H,
SSX4, PAM16, DUT, RSL1D1, RPL6, SAE1, COPZ1, DBF4, MPHOSPH10, PGD, THAP1, HSPA8, GARS1, BRF1, SMG5, RPP38, POLA2, RPLP2, TNPO3, ALG1, RPL35, RPLP0, NOM1, RFC2, GRPEL1,
ABT1, HNRNPU, FDX2, NUP155, AFG3L2, POLR1B, BMS1, TOMM22, TUBA1C, CDK7, MCRS1, CENPC, SMC1A, CDC123, EIF2S3, GAK, CNOT3, PRPF40A, TUT1, GRWD1, H2BC15, ANAPC5, TUBG1, THOC5, NUP50,
EXOSC7, CHERP, SNAPC2, KRTAP9-4, ATP6V1G1, POTEM, DNMT1, ACTR6, UTP18, COX17, ATP6V1H, USPL1, POLR2D, AQR, PSMB7, ATP6V1E1, OGDH, ZNF407, SNAPC4, MED28, DNAJC11, UBB, ZBTB7A, METAP1, TFIP11,
PRIM1, CTCF, HAUS7, AHCTF1, TUBB, NXF1, ISG20L2, DYNC1I2, DYNC1H1, RABGGTA, CTNNBL1, TAF1A, POLD2, POLR1C, CCT7, ZRSR2, ELOB, COPG1, RFC5, RRP7A, RBBP6, ELAC2, DDX20, RFC4, TBCB,
PWP2, EIF2B4, ARCN1, EXOSC4, POLR3B, SNF8, RPS27A, SDE2, SSRP1, RNF113A, ZNHIT2, RARS1, PSMC6, TOPBP1, CDC73, EIF3I, CRCP, ALG1L1P, EIF2B3, SNRPD2, LCE1A, VPS16, MRPL34, LARS1, TXNL4A,
RPL14, MCM6, UROD, SF3A2, RPS9, RPL18, RBM22, RABGGTB, PSMD14, KPNB1, FARSA, COPA, CENPN, CCT2, RAC1, NOL9, IGF1R, TPR, INTS4, URI1, RPS6, WARS1, NVL, PIK3CA, MYBBP1A,
MED17, COXFA4, NRF1, DDX47, GOLGA6A, RPL28, MBTPS1, ATP5F1A, ELP3, HARS1, DCTN3, TSR1, CYCS, DENR, GEMIN4, POLR3C, CDK11A, BAP1, RRP1, RNMT, LIN52, ATP6AP2, NPAT, SRP68, DDX10,
AHCYL1, SPRTN, RPS25, MTREX, ANAPC2, ZCCHC9, UTP25, KRTAP5-10, TERF1, BUD31, EIF2S1, BOP1, TIMELESS, RBBP5, NDUFB7, ADSS2, METAP2, GTF2H2C, ZPR1, ID2, HCFC1, RBM39, PAK1IP1, OXA1L, POLA1,
DDX41, FASN, ARL1, PSMA4, WBP11, FECH, NOL6, PGGT1B, CAD, INTS15, ANKLE2, RGP1, EBNA1BP2, H2AC17, U2AF2, TUBGCP2, WDR12, EIF3H, NUP160, MAGOH, DHX16, SLU7, LEMD2, RPF1, SNAPC3,
NPLOC4, INTS10, CHMP6, RHOA, POLR2I, PREB, GET1, RPS13, TPX2, YAP1, FAM32A, CSNK2B, SYS1, MCM4, POLR2L, POLR3E, RUVBL1, SLC39A7, AKIRIN2, TRAPPC11, UQCRC1, DCTN2, MBTPS2, WDR82, MED31,
LETM1, COP1, RAE1, PSMD12, MTBP, ZBTB17, TEX10, RPL27, LCE2A, PSMB1, NDUFC2-KCTD14, RPL4, SBNO1, PFDN2, CENPL, UTP15, LIMS3, GFER, WDR36, LONP1, HDAC3, HNRNPC, MED12, NOP9, UTP6,
EXOSC8, HAUS2, AAMP, ANAPC4, AFG2B, INTS3, LSG1, TMSB4Y, SENP6, POTEJ, SDHD, ARGLU1, CLNS1A, RBM10, USP17L5, RIOK1, MTOR, AP2S1, PSMD7, TELO2, RNPC3, POLR1H, UBA1, ILF3, UBAP1,
TIPRL, SLC35B1, BUD23, SLC7A6OS, TFRC, SAP18, PFDN5, GBF1, FNTB, PPP1R8, GPS1, VIRMA, RBBP4, PDCD11, TAF1B, KRTAP5-6, SMC6, ERVW-1, VMA22, NRBP1, POLR3F, PSMA5, SNRNP70, GTF3C4, TPT1,
INTS8, OSTC, ICE1, BRIX1, TRRAP, GPN1, POP1, KANSL3, RPL13A, CINP, DDX5, SUPV3L1, ATP6V0B, PWP1, PPP1CB, NDUFB9, ELP4, COPS4, FCGR1A, PELP1, NOPCHAP1, NUDC, RRM2, APC, RPL38,
DPH3, SUZ12, FCGR1BP, ALG11, VARS2, FCF1, POP4, ATP5F1D, HTATSF1, MAX, NOTCH2NLA, UBA2, RAD51C, RPP14, SDHB, SEC61G, RFC3, RRP12, NUP153, PSMD4, CUL3, ORC1, SKP1, PTBP1, SRRT,
FTSJ3, NMD3, WTAP, GTF2F1, TIMM29, WDHD1, NUDT4, PRC1, LTV1, TIMM44, PPP1R7, E4F1, MED9, H3-4, CENPE, RPP21, SDHC, TRAPPC2, AKR1B15, GTF3C2, KNL1, TONSL, CPSF1, GTF2A1, RTEL1,
MED19, WDR7, NDUFA6, INTS5, TIMM9, UBE2C, ITGAV, TRAPPC5, MEPCE, EIF3C, GINS3, GEMIN5, HAUS8, PPP1R10, ASH2L, POLR3K, ZNF335, CTAG1B, UFC1, PNPT1, SF3A1, CCT4, ALG10, TMA16, RUMY4,
NOP53, UQCRFS1, TAF7, GTF2F2, DCTN5, RPL22, PAXBP1, H2BC11, PSMD1, IPO7, GNL3L, POLE2, ATP6V1D, EIF5, DHX38, NOC2L, SINHCAF, DHFR2, POP7, DDX18, TTK, INTS7, MIS18A, VCY, CEP192,
RMP64, COX6C, EXOSC9, MT1E, SRPRA, TRIM49D1, POLRMT, MCMDC2, RMI1, MED23, MRPL41, ESS2, WDR3, ATP5PB, RBM19, PSMD13, MMS22L, H2BC4, OIP5, ARPC4, NOL7, PSMG4, THOC3, TIMM10, YY1,
SKA3, SASS6, EIF2S2, ABCF1, PPP1R2, SLC39A10, IK, SGO1, AIFM1, VPS18, ATP6AP1, RFPL4A, CEBPZ, PPP1R11, RPS24, TGS1, MRPS5, YAE1, NOL10, EIF3M, NFYC, NOB1, CCT5, BORA, GPN3,
PPIAL4G, CYB5R4, RPAIN, SRCAP, HNF1B, POLE, TARS1, ATP1A1, NUCLEOLIN, FSAF1, MRPL37, WDR5, EFR3A, TXN, GTF2H2, LCE1F, MCM3, BDP1, POLD3, MVK, DNAJC17, NCAPD2, GEMIN7, TOMM40, RAB6A,
SETD1A, ELP5, KRTAP21-1, PPAN-P2RY11, EIF4H, RBMX2, MTHFD1, ZNG1A, ZNF207, NUFIP1, TUBA1B, NLE1, FKBPL, FDPS, PISD, SON, SPCS2, BRAF, TMEM242, RNGTT, BANP, COPE, CLTC, CTR9, UFL1,
ISCA1, KRTAP4-2, IFITM3, ATP5F1B, PRPF6, CHORDC1, EAPP, MCMBP, PDRG1, TSEN2, ETF1, SLC20A1, MRPL4, MED18, DR1, HMGCR, CIAO2B, SKA1, CIAPIN1, CLSPN, MPHOSPH6, SLC9B1, SSX2, NOL8, GGTLC2,
SMG1, DDX59, KRTAP5-11, NUDCD3, GTF3C3, CDK6, TMED10, INTS1, PRDX3, LCE2C, ERCC2, STIL, MAU2, DSN1, ELP1, EPOP, NAA10, DDX27, CENPT, PRPS1, ZCCHC7, TUBGCP5, SUGP1, SLC4A7, SUPT6H,
IARS2, CAB39, INTS12, MRPS22, KRTAP5-8, COX20, SYF2, SMG7, FAM50A, ACTR2, MBD3, EIF3J, ECT2, WNK1, MCM10, POLR1E, PSMG3, BAZ1B, ATP5PD, RPP30, EIF3K, BRAT1, SRRM1, POLR1A, KRT86,
EXOSC5, ATP6V1F, EIF5AL1, EXOC5, TAF1, PRR13, GPATCH1, MICOS10, LCE2B, TBCE, NDC1, VEZT, RNASEK, ACIN1, YARS2, NHP2, UPF1, MRPL38, MANF, MED30, CACTIN, TAF10, THG1L, MRPL11, BUB1,
BNIP1, RTF1, PNO1, SUDS3, PFAS, EIF4G2, ZMYND8, MRGBP, ZBTB11, MRPS28, ZWINT, FOXA1, GATB, PYROXD1, EIF4G1, MT1B, SEM1, GTF2H4, RPS10, SFSWAP, KIF14, CDCA8, ATP5MG, POLR3D, SARS2,
NGDN, TTC4, NDC80, COA5, EIF5B, ST3GAL6, NMT1, CRCT1, NOL12, DLST, NAA30, XRCC3, RTTN, VMP1, GEMIN6, MRPS34, DLD, HSP90B1, SKA2, VCX2, ZNG1C, VRK1, SMC3, YPEL5, NUP205,
AURKA, ZNF830, MASTL, HNRNPA1, GEMIN8, QRSL1, RPL37, ZC3H8, NUP214, MRPS12, WDR24, H2AB3, ORC4, PRAMEF5, H2AC19, GYPE, PDE12, TAF1D, TMEM258, AK6, CCDC59, FBL, NOP10, ILF2, NXF2,
TIMMDC1, CELSR2, TRIB1, MAPK1, PFDN1, CIMAP3, DPY30, NUMA1, TIMM22, CENATAC, TAFAZZIN, KRT8, URB1, ZNF236, NAA15, RNPS1, NARS2, LSM11, RTRAF, AATF, METTL14, MZT1, ARPC3, MARS2, PKN2,
BRD8, PPP2R1A, MRPL17, ISY1, PTP4A1, NDUFA8, TFDP1, MAGED4, HEATR3, ATP5PO, SMC5, SF3B1, PPP1R15B, GPHRA, PNISR, ARPC2, ATP2B1, MED21, VPS72, CIT, RBM8A, THOC1, TCEAL7, SPDYE1, LCE2D,
PGAM1, OTOP1, SLC38A2, HCCS, ZNF486, ELP2, MRPL55, MRPL35, MRPL57, NDUFC2, ECSIT, KRTAP5-5, MATR3, DIS3, ELP6, ST13, MRPS33, ACTR3, SURF6, EXOSC1, UTP14A, GPHRB, FBXO11, PTTG1, MRPS25,
NELFCD, USP36, HSBP1, CCAR1, DSCR4, CDC40, GAR1, ARMC5, SSX5, NAPG, NCAPH2, NUP54, MRPL47, NFYB, USP10, KRABD4, STRAP, GGTLC1, SSB, TCERG1, POU5F1, PIK3C3, USP8, RAD17, STK40,
YWHAZ, GAGE12H, GABPA, PRPF18, UBE2N, ING3, SREK1, ARMC7, EIF2B1, MRPL50, ZNF141, KRTAP5-1, HIGD2A, NDUFA11, MRPL10, TEX46, COG4, CCDC174, FAM177B, MRPS18A, HSPA5, CPSF6, ARPP19, TUFM, TMEM50A,
TBL3, ACTR1A, DOHH, MRPS35, UBE2H, DNAJA3, SSX1, INTS14, KRTAP4-7, TUBB4B, SGF29, SRP9, RAD21, ZNF429, LIN9, RPN2, WDR25, EXOC3, TRPM7, ACTR3C, COX5A, PTPA, MRPS14, LYRM4, TRMT5,
VCX, CDK12, SSBP1, RFT1, ACTG1, POMP, DHX36, TYMS, SOD2, URB2, MED24, HES1, CAMLG, GTF3C5, RBM47, CTPS1, PDSS1, PA2G4, GABPB1, NUBP2, OPA1, MRPL43, MRPS10, MLST8, COX10,
STXBP3, RBMXL1, ETNK1, MRPS9, CALM2, PTK2, SNAPIN, DDX42, ZNF706, TMEM11, GART, PPP1CA, LSM6, SKAP2, CEND1, VPS54, WFIKKN2, MRPS6, GEMIN2, MRPL21, SCGB1C1, PPP6C, BUB1B, TTF1, NDUFS2,
DGCR8, ANAPC11, SLC2A1, OSBPL9, ZC3H4, SRFBP1, ISY1-RAB43, TAF5, ACTR8, RBBP8, ACLY, EMC7, CD86, SLC33A1, STK3, GTF2IRD2, ALG10B, TAF12, ADAT3, RTCB, CCDC86, GJA1, NDUFA13, SNRNP40, ZNHIT6,
ZNF519, MIOS, NEFM, CTU1, CEP55, SREK1IP1, PSMD8, MRPL9, NCAPG2, PRCC, NSMCE4A, PCNT, DDX46, ATP5ME, ZNF285, ZNF492, SYT15, NAA20, ASCC3, H2AC20, WDR73, IFITM2, ARMCX6, TBCC, CHD4,
NBPF6, MTIF2, TTC19, UBE2D2, PSMC2, NUP43, MTFMT, UQCRQ, H2BC13, CXCL2, NBPF4, IFNL2, DUXA, TFB2M, UBE2L3, NDUFS5, PABPC1L2B, NDUFA3, KRTAP12-4, MRPS16, DDX23, SUPT4H1, DDX52, KAT5, ARHGEF5,
LDHA, CCP110, SVBP, NDUFA9, CCDC144NL, EHMT2, ESF1, ANKRD65, EXOC2, UQCR10, DMRTC1, COX6B1, FIBCD1, DDX6, POU2F1, ZNF791, RIMKLB, NFE2L3, MED8, LGALS9C, BCS1L, AFG2A, SPRR2G, MPZL2, MED7,
PKM, BUD13, WDR48, GTF2H1, CMPK1, URM1, THAP5, GDPD2, DNAJC8, TMX2, MRPS18C, FAM25A, INO80, WASF2, RPE, DRD5, FAM91A1, DHX30, PLA2G10, TRA2B, POM121C, PFN1, MRPL51, TCAF1, UTP23,
AMD1, H3C11, EIF4E3, TMEM183A, ZFX, MRPL16, SFTA2, TLK2, EGR2, VPS33A, ZNF85, CHCHD1, ADAM21, ACACA, COG2, RPAP2, FDX1, MRPL23, PCF11, H2BC8, NFS1, PPARG, ATP5F1C, NT5C3B, IL9R,
PPA1, KANSL1, TADA3, NHLRC2, TOMM7, MVD, LIMS1, BCLAF1, ZNF559, TMPRSS15, DPCD, WASL, OSBP, ATP5PF, NAF1, ST3GAL1, LCE5A, GATA6, FNBP4, ZNF763, ACTB, H4C11, FGFR1OP2, NDUFB4, EXOC8,
NDUFAF3, RPAP3, BRAP, DSTN, SRP14, EEF2KMT, KIFBP, STAG2, PCDHA8, GTF2IRD2B, MRPL18, FUBP1, CKS2, PRAC1, NCKAP1, TM2D2, CMC1, DEFA4, EGFR, PGAM4, DNAJA1, ATRIP, FARS2, PABPC1, BTAF1,
TMED2, FAM168A, EIF4B, RBSN, RPP40, NDOR1, ATP5MF, WAPL, TLN1, TIPIN, RBM42, YTHDC1, TIMM23, NDUFS7, GOT2, NT5DC3, ZNF479, VPS29, CPSF4, CYP4F2, LARS2, NDUFS8, EEF1G, MED10, RBM12,
VPS13D, CFAP20, IDI1, PTPN11, VPS26A, PLAGL2, SMNDC1, DROSHA, CDC26, RRP36, BARD1, NDUFB1, VPS35, UBE2W, RB1CC1, ATP6V1B2, YWHAE, UTP3, COPS3, SETD2, ZMAT5, PPP4R3A, COX7C, SEC63, H2BC21,
COX6A1, PTMS, EFNA3, NELFA, SUCLA2, TMEM106B, DYNLT2B, NDUFS1, UGT2A3, RAP1B, PYURF, VHL, ATF4, ZCRB1, KRTAP4-8, TOMM70, ABCD3, CLINT1, AP1S2, TTF2, CCDC112, KRTAP9-6, MRPS24, MMS19, VTI1B,
SLC35A3, TRMT11, DIPK2B, PIAS1, SCAF1, XCL1, CPA6, RRAGC, HEPN1, STYX, NBAS, DEFB118, AK4, DHODH, RABL2A, SACK1D, CHKA, LUC7L2, SMS, C1D, NDUFAF7, THOC6, GRAMD1C, GCOM1, LINC02910,
DEFB125, TSC22D2, KRTAP5-3, TRIM61, KRTAP10-3, MTAP, ZNF91, CCDC152, H2AJ, CHMP4B, EMC1, SLC25A31, 729574, NUP107, NDUFA5, HIKESHI, NDUFAB1, USP7, RNF40, RARS2, TRNAU1AP, ZC3H18, AIRIM, RBM6, H2AC18,
SLC25A40, FMC1-LUC7L2, GFM1
